Gene list: MRS2
Organism: Homo sapiens
Source: Harmonizome dataset CM4AI KOLF21J CRISPRi Gene Perturbation Atlas
Set type: gene perturbation
Association: gene-gene perturbation associations by differential expression of gene A following perturbation of gene B
Measurement: gene expression by RNA-seq
MRS2 magnesium transporter.  (NCBI Entrez Gene Database, 57380)

Increased expression (229):
TBX20, DNAJC5B, CARD16, SLC5A7, AKR7L, GPR55, SLC26A4, SLC46A3, MC4R, IL22RA1, MYO7B, NAPSA, INHBB, ZNF98, USH1G, ACR, P2RY4, TAS2R3, CFHR4, GJA8, HLX, UPK3A, NANOS3, RAX, SOX18,
POSTN, ADAMTSL5, ZNF556, GNAT3, KCNE4, S100A1, RFX6, BMP3, BMP5, ROBO4, SHCBP1L, RSPO1, ADTRP, TMEM191B, GJB2, OR2J3, KCNJ5, MBD3L3, DMRTC1B, ASB14, ASB10, MRC1, PRR20G, SMIM40, CCDC9B,
C3AR1, AANAT, SPEM1, MYEOV, DOK7, TSPAN8, UGT2B4, TOMT, CCDC198, PLAAT2, CPNE8-AS1, ANKRD42-DT, C1orf232, ZNF593OS, SMIM45, ACP4, CLEC20A, ODAPH, CALHM5, ABCA8, GATA2, SDR16C5, SCRT2, SCRT1, ANXA13,
OR51B2, WNT11, THSD8, ITK, TRIM63, DMP1, AWAT2, GDF10, APOBEC1, LTF, DLK1, SOAT2, ASIC3, GPR87, STARD6, INSRR, ZNF257, TBX3, KLHL33, TMC2, GALNTL5, KCNK9, EFCAB3, UGT2B15, SLC6A17,
HAVCR1, F2RL2, SERINC4, ALDH3B1, CCDC154, NACA2, FGF10, MT1A, ROM1, CARNS1, AMER2, EPO, POU3F2, SUN3, DRD2, IFNL4, SLC38A3, GCGR, TYR, POU4F1, ETV3L, SMPD3, ZNF831, GOLGA8M, OR4D2,
CA5A, LMOD2, OR2L3, VWA3B, ZNF705A, KLK3, PSG1, HLA-DOB, IL9R, OR56B1, MYL4, MS4A10, IL10RA, IL23R, BTBD19, KRTAP5-5, ZNF648, CLCNKB, OR4M2, DBH, OR5A2, PRAP1, MSLN, PODN, RPEL1,
TRPM2, THEMIS, GALNT15, KRTAP8-1, GNAT2, CPHXL2, TNFRSF18, FBXO21, XIAP, COL4A3, ZNF611, CORO6, PRSS3, ZNF723, SLC30A9, USP14, LRP2BP, MAPK6, PF4, NRCAM, CHMP6, ITGA11, EPHB3, SACK1A, CD52,
PRAM1, TMEM235, LSMEM1, ADGRG1, HACE1, CCT5, TMC5, JAK3, HTR7, RAE1, CDC42SE2, MYO7A, SRI, MED10, NME6, CD24, GPR26, UGP2, PGM5, TMEM154, GLTP, RNF8, MYD88, LRATD2, LIN7C,
ZNF347, SPIN4, USP4, PSKH1, BDH2, MPDZ, RPL17, ARL6IP4, SPEG, TMEM62, GABRB3, YY1, BHMT, HAPLN3, PKIB, CHMP5, SPINK5, IL4R, COX10, TRAFD1, USP44, MORF4L2, NPTX1, ADO, TBC1D20,
MRPS18C, ZNF469, ECHDC2, TCEANC2

Decreased expression (107):
GJA4, CACNA1I, CD79B, TMEM217, HPCA, SLA, SEMG1, SLC2A2, WDR87, SLC5A9, MAPK11, LDHC, COL6A6, EPN3, CELF6, S100A2, NPR3, CSNK2A3, LKAAEAR1, KIF19, POPDC2, SDSL, C10orf90, CSNK1G2, BMX,
NSG2, SMIM31, MAJIN, H4C13, CFAP157, RRH, TSPAN16, UPK1B, MCHR1, MDFIC2, AKR1B15, BLNK, ATF6B, KANK4, STX19, ARHGAP26, DPP9, C1orf167, TRIM72, DNAJC4, RASGRF1, FLRT3, NCMAP, SH2D5, HS3ST5,
MRS2, SLC39A13, DOK5, RARB, SNIP1, GLIS3, HDAC5, TENM1, TST, CLSPN, BMPER, IL6ST-DT, SYTL5, CARM1, CUZD1, TNFRSF1A, SH3BGRL2, MCM5, REC114, CCER2, ZBTB12, SAMD8, FAM43A, ZNF268, GLRB,
ACRBP, UQCRB, OVGP1, PELO, RIGI, SIPA1L3, AURKA, SPON1, DCTN5, LRRC75B, CTBP2, ZC2HC1C, ZNF221, NDUFS8, ERN2, SMIM41, CDH6, TMEM101, PRKCG, MXD3, LRRFIP1, CNTNAP3B, HAX1, CNTNAP3, MALRD1,
RHEB, SYNE1, DHX57, RTCB, RNF169, NEDD9, TSEN54
